# Met knockout mouse GSE8747 sample 2006

Organism: Mus musculus
Source: Enrichr library Gene Perturbations from GEO
Set type: genes differentially expressed after knockdown, knockout, mutation or overexpression of the named gene
Resource: http://www.ncbi.nlm.nih.gov/geo/

Up-regulated or higher (230):
Nanos2 Tmem81 Spink2 Igkv12-42 Gm5113 Lrrc19 1110032F04Rik Igkv4-53 Tox3 Igkv4-79 Rab36 Pck2 AY074887 Msantd1 BC030867 Zbtb3 Or4d5 Nhlh2 Cpne5 Igkv3-10 Coch Dppa1 Slc1a7 Catsperb Sult2a2
Lgr5 Obi1 Or4c125 Or2y1e Ulbp1 Zfp14 Atoh1 C530025M09Rik Or9s18 3110040M04Rik Boc Afg2a Zfy1 Pou5f2 Or2aj5 Prnd Plekhg3 Dph6 LOC666214 Jkampl 1700010D01Rik Aph1c Kcna5 Taf7l Gm57858
Pla2g3 Igkv4-56 Cyp4a14 T2 Nt5e Bmal1 Cep112 C77370 Zscan30 Prl3d1 Pdzph1 Gata1 Slfn8 Or6c66 5530401A14Rik Cd70 Acnat2 Or7e170 Slc51a Prl8a8 Trgc2 Cyth2 Fhod3 Fmn2 4930503E14Rik
Arhgef19 Tlk1 Zc2hc1b Ccdc122 Bora Gml2 Tmco2 Tbc1d19 Slc22a3 Pdpn Tmem98 Atl1 Or4e2 Vmn1r230 Igkv4-73 Or5b98 D830014E11Rik Emb Ddx10 Or5w15 Akr1cl Kif18a Ptgs2 Chst4 Or10u3
Trp63 Smpx Exd1 Ifi202b 4930513O06Rik Igkv4-60 Tmem212 Or8k35 Chd1 Vmn1r65 Kap Vmn1r218 Arsk Mrps14 Psmc3ip Ret Mmrn1 Xkr6 Ephx3 Wdr76 Plxna3 Tmeff2 Edn1 Igkv4-77 Trpm1
Mrgprb1 Ahr Mpzl3 Col9a2 Sval1 Dsc3 Zfp606 Sox8 Zfp280d Trhr BC050092 H2-M10.6 Nufip1 Ssxb13 Rgma Gpr33 Usp50 Ctsr Dcstamp Defa-rs12 Ndrg1 Stra8 Vmn1r25 Or5j3 Txndc16
Asns 1700018F24Rik 4930480E11Rik Rimklb Or8b56 Cyp4a10 Slc10a2 Utp15 Igkv4-72 AY026312 Tafa4 Xbp1 Spmap1 Krt23 Sp8 Bmyc Phlpp2 Igkv4-50 Gfra2 Pmfbp1 Pglyrp3 Sod3 Vmn1r180 Gltd3 PPP4R1L
Kirrel3 Or52h2 Mettl21a Cyp2c38 Rgcc Defa-rs2 Cxcr2 Corin Tspyl4 Kcns3 Ift70a1 Htra1 Nradd H2-T13 Ctnnd2 Fibin Lad1 Rrp7a Naaa Hamp2 Rsad1 Or8k17 4930429H19Rik Or5ak23 Zcchc18
Sim1 Zfp949 Pten Stk39 Nxph2 Prelid2 Il22 LOC666238 Plcd1 Tmem145 Serpinb1c Phyhipl Or5h17 H2ac4 Procr Crnkl1 Cyp3a13 Hells Vmn1r226 Wdr35 Dnaaf1 Cdr2 Igfbp1 Fam174a Gabra4
Tcp11l1 Serpinb9c Tceal5 Epx Vmn2r57

Down-regulated or lower (370):
1700006A11Rik, 1700095J03Rik, 4921528I07Rik, 4930448F12Rik, 4930524B15Rik, 4930584F24Rik, 4931400O07Rik, 4932414N04Rik, 4933407L21Rik, 4933440N22Rik, A830039H05Rik, Aadacl2fm1, Abcb5, ABPB, Acrv1, Acta1, Adam18, Adam26a, AF366264, Agbl3, Angptl1, Ankfn1, Ankrd23, Ankrd34b, Ankrd37,
Ankrd69, Ankrd7, Aox4, Apba1, Apobr, Apol6, Apol8, Bnc1, Asz1, Atp6v0d2, Atp6v1g3, Rad54l, Bard1, BC024997, BC051019, Btg4, Btn1a1, Cacng1, Cadm2, Capza3, Ccdc42, Cckar, Ccl20, Ccr1, Cd1d2,
Cd200r3, Cd209e, Ceacam18, Cenpn, Cfap61, Chn1, Chrna6, Chst8, Chst9, Cimap3, Cimip2c, Cltrn, Cndp1, Cnih2, Cpne4, Cpne6, Creb5, Crisp1, Crispld1, Crmp1, Cryga, Ctsc, Ctse, Ctsq, Cyct,
Dbp, Dcaf8l, Dcp1b, Def6, Defb8, Dmrta2, Dnaaf6rt, Dnajb7, Dppa2, E130119H09Rik, Efr3b, Epb42, Eras, Ermn, Etd, Fbxl12os, Fbxo41, Fbxo43, Fcamr, Fcrl2, Fgf7, Fkbp6, Foxc1, Foxg1, Fpr-rs6,
Fsd1l, Ftmt, Fxyd3, Galr1, Gap43, Gcsh, Gdpd3, Gje1, Gm5088, Gm9758, GMCL1L, Gmnn, Gmpr2, Grik4, Grpr, Gstt4, Guca1a, Gucy2f, Gzmc, H2-Aa, H3c3, Has2, Hbq1a, Hcrtr2, Hoxa13,
Hoxd10, Htr2c, Ifna13, Igfbpl1, Ighv5-9, Igkv13-64, Igkv13-76, Igkv3-7, Il15, Il17a, Il18rap, Il20, Il31, Il36a, Impg1, Itln1, Kcnh5, Kcnrg, Kir3dl1, Klf8, Klk1b16, Krt76, Krtap15-1, Krtap16-3, Krtap4-6,
Krtap4-7, Lcn5, Lgr4, Lhx4, Lin28b, LOC171266, LOC574418, LOC625650, LOC639928, LOC641240, LOC668257, LOC674678, LOC676300, Lrp1b, Lrp2bp, Lrrc15, Lrrc2, Lrrc63, Mageb1, Magel2, Map3k7cl, Mapk4, Mb, Medag, Metrnl,
Mex3a, Mis18a, Misp, Mlph, Mns1, Mrgprb3, Mrgprb5, Ms4a4c, Ms4a7, Muc19, Myf5, Myh1, Myh2, Myh4, Mylpf, Naip1, Natd1, Nkain2, Nlrp4b, Noxa1, Npas1, Npy6r, Nr0b1, Oacyl, Obox7,
Olfr197, Olfr257, Oprk1, Or10al7, Or10d1, Or10d4c, Or10d5, Or10j5, Or12j3, Or14j3, Or14j5, Or14j9, Or1ad6, Or1e1f, Or1e22, Or1e26, Or1f12, Or1j13, Or1j18, Or1l4, Or1n1, Or1o3, Or2h2, Or2n1, Or2v2,
Or4a68, Or4a73, Or4c112, Or4c113, Or4f4b, Or4f61, Or4k2, Or51ab3, Or52m1, Or52z1, Or5ak25, Or5aq1b, Or5b112, Or5d38, Or5e1, Or5h19, Or5h22, Or5k14, Or5k3, Or5m10, Or5m5, Or5p66, Or5p68, Or5w1, Or6c202,
Or6c211, Or6c214, Or6c219, Or6c33, Or6d15, Or7a40, Or7g31, Or8b1c, Or8d6, Or8g34, Or8h9, Or9i16, Or9k2, Or9r3, OTTMUSG00000008540, OTTMUSG00000015529, P2ry10b, Pabpc5, Paip1, Panx1, Parpbp, Pcdha4, Pcdhgb1, Pde1c, Pdk3,
Phf8l, Pigz, Plcg1, Pnlip, Pnliprp2, Podxl2, Ppp1r1a, Ppp1r3a, Pramel3e, Pramel6, Pramex1, Prl4a1, Prl7a2, Prl8a1, Prl8a9, Prr15, Prr27, Prss46, Pvalb, Pygm, RAB1, Rab38, Rab3c, Rgs13, Rit2,
Rs1, Rwdd3, Sdr16c6, Selenbp1, Serpinb11, Serpinb13, Serpinb5, Serpinb7, Sfrp4, Sh3pxd2a, Six1, Skint10, Skint11, Skint9, Slc13a1, Slc13a4, Slc26a3, Slc35b1, Slc5a9, Slco1a6, Slco6b1, Snx31, Speer2, Spmip11, Spock1,
Sprr2k, Sptssb, Stfa2l1, Stpg1, Svs6, Sycp1, Sync, Tbpl2, Tc2n, Tent5b, Tlr3, Tmem202, Tmem217, Tmem225, Tmem245, Tnp1, Trpa1, Trpc3, Tssk5, Ttc24, Ucn, Ugt2a1, Upk1b, Usp43, V1RB6,
Vmn1r148, Vmn1r189, Vmn1r19, Vmn1r210, Vmn1r217, Vmn1r237, Vmn1r46, Vmn1r49, Vmn1r93, Vmn2r10, Vmn2r26, Wfdc15b, Zcchc13, Zfp112, Zfp619, Zfp711, Zfp748, Zfp974, Zic1, Zp2

Study: GSE8747
